Set: Top 25 Genes Enriched In Neurons Vs Astrocytes, Oligodendrocytes Or Microglia PMID24316888
Species: Mus musculus
Database: Enrichr library HDSigDB Mouse 2021
Study: PMID:24316888
Set type: gene signatures collected for Huntington's disease research
Resource: https://www.hdinhd.org/

Genes (24):
- Unc13a (unc-13 homolog A)
- Pgrmc1 (progesterone receptor membrane component 1)
- Slc2a3 (solute carrier family 2 (facilitated glucose transporter), member 3)
- Cnrip1 (cannabinoid receptor interacting protein 1)
- Necap1 (NECAP endocytosis associated 1)
- Nefl (neurofilament, light polypeptide)
- Rab6b (RAB6B, member RAS oncogene family)
- Ccnd1 (cyclin D1)
- Bend6 (BEN domain containing 6)
- Khdrbs3 (KH domain containing, RNA binding, signal transduction associated 3)
- Rufy3 (RUN and FYVE domain containing 3)
- Basp1 (brain abundant, membrane attached signal protein 1)
- Myef2l (myelin expression factor 2 like)
- Ctnna2 (catenin alpha 2)
- Sez6l (seizure related 6 homolog like)
- Ptms (parathymosin)
- Kcnma1 (potassium large conductance calcium-activated channel, subfamily M, alpha member 1)
- Gmfb (glia maturation factor, beta)
- Hmgn1 (high mobility group nucleosomal binding domain 1)
- Chl1 (cell adhesion molecule L1-like)
- Gnas (GNAS complex locus)
- Plppr4 (phospholipid phosphatase related 4)
- Rtn1 (reticulon 1)
- Ank2 (ankyrin 2, brain)
